Silenced gene: SLC9A1
Species: Homo sapiens
Database: CM4AI KOLF21J CRISPRi Gene Perturbation Atlas, Harmonizome

Up-regulated genes (225):
SCNN1B, SGCB, CLCNKB, EDN1, FKBP1C, TMEM275, PCDHA2, LGALS12, SPMIP8, SLCO2B1, HTR3D, ARHGEF10L, ZNF266, TREX2, NUPR1, OR10G4, ZNF529, FGL2, ATAD2, HTR3E, GUCY2F, MUC13, LRRC61, CCL5, F2RL3,
IRX3, APOBEC1, TMEM86B, GOLGA8M, GABRA2, APLNR, DPP10, RGPD4, GPR12, IRX4, CNR1, ALPL, ZFP36, MR1, FXYD6, TRIQK, NEDD1, OLAH, GALNT15, ARL14EPL, ZIC4, PTK7, KLRK1, SMIM5, ABCB11,
PCDHA8, NUDC, WNT16, MT4, CCL3L3, AKAP14, BPIFB4, PNOC, MYBPC1, TNFRSF18, AKR1B15, SPNS3, DOT1L, SHISA9, CPA2, CYP4B1, HBZ, H3C3, TNFRSF11B, PMP2, ETV3L, CCDC159, CEMIP, TNNT2, RANBP3,
GPR85, SELPLG, TUBB1, ADAP1, FAM209A, TMEM184A, SH2D1B, FGR, SMPX, LY6L, ALPK1, ROPN1B, FMR1NB, ATOH7, SP140, FBXL4, DHX40, SFN, IL24, ZYG11A, LINGO3, DOK2, PDE5A, LY6G6D, CD5,
DNAH3, BMP5, WRAP73, CD22, MED13L, SMIM32, CX3CR1, KRT86, CXCL11, RASA4B, HCST, CAMK2N2, CNST, GBP6, QRFP, PCDHGB4, FOXG1, NABP2, OXT, PARP3, OGDH, ALDH8A1, CCL19, PRKCG, DNASE2B,
TPTE, SSMEM1, CCN3, C2orf15, MAGEA4, ELP6, ZNF408, PCDHB14, SQOR, PAGE2B, BNIP5, MDK, TAS2R13, CTSF, ANGPTL3, OAS2, MAP3K7, MRGPRX3, TBX20, JADE3, AKAP19, KRT3, TBX3, HSD3B7, STIM1,
KCNT1, NTRK1, PLGLB1, SMPD1, NTN5, POU4F1, GGACT, DCAF4L1, GPD1, MUC22, NCR3, NEK7, RS1, PTGER1, MMP10, ANKRD55, KISS1, C13orf46, NHLH2, WFDC1, H1-6, OR51B5, CIROZ, FAM167A, CBY2,
HTR3C, GNG8, CFAP61, PSMA4, GAL3ST2, SEC14L3, ASB15, LDOC1, DRP2, THPO, XPNPEP2, CFP, CCNO, GFI1, SDSL, REN, SLITRK4, SLC39A5, RUFY4, DCAF12L2, STAP1, OPRL1, APOC2, NOTCH2NLB, TRIM4,
SLAMF7, CCDC13, SSTR5, SLC25A45, IMPG1, TMPRSS6, PRKCB, MEX3D, C6, DLX3, CLTCL1, RNASEH1, SLC9C2, CFAP45, EZHIP, DEFB109B, SELL, USH1G, NXPH3, NLRP3, MEP1B, FOXO3B, SLC6A18, SRMS, PPP1R3G
